Set: Prdm14 KO mouse GSE45507 sample 3106
Species: Mus musculus
Database: Enrichr library Gene Perturbations from GEO
Study: GSE45507
Set type: genes differentially expressed after knockdown, knockout, mutation or overexpression of the named gene
Resource: http://www.ncbi.nlm.nih.gov/geo/

Up-regulated or higher (228):
Nfyb, Mcee, Cphx1, Mia, L1td1, Pex2, 2310022B05Rik, Gnas, Eva1c, Lrig3, Hs6st2, Fbxo27, Ghr, Zfpm2, Mdk, Tagln3, Dok2, Epha2, Leng9, Pdcl, Mmp14, Bex2, Dcbld1, Rftn1, Stab1,
Egr1, Zfp518b, Zfhx3, Cdkn3, Zic3, Bst2, Urah, Gpc1, Akr1b10, Lxn, Niban2, Itpr1, Prmt2, Adgra3, Rerg, Nav1, Mgst3, Agpat4, Mylpf, Lrrfip1, D030029J20Rik, Gprc5a, Prkacb, Tfap2a, Serpine2,
Rsph4a, Cldn6, Baiap2l1, Marcks, Pmaip1, Satb1, Tmem254, Bmp4, Fscn1, Chst2, Zfp473, Fah, Lpar6, Rbp1, Rtl8c, Nin, Paip1, Pitx2, Tspan17, Esrp1, Otx2, Ap1m2, Lefty2, Sccpdh, Tceal8,
Ahi1, Gng2, Cdc42ep3, Zp3, Chst8, Nt5e, Selenof, Tcfl5, Irag2, Lefty1, Cfp, Etv2, Pak1, Wnt5b, Col4a1, Sri, Anxa3, Zfp941, Nodal, Bend3, Pdpn, Txndc5, Tnk1, Eras, Klf6,
Cdh4, Fbxw17, Dmpk, Shcbp1, Cd276, Slc1a3, Dcun1d4, Gfer, Rbbp7, Wdr93, Tmem132a, Amotl1, Enox1, Krtcap3, Hsd17b11, Bag3, Glo1, Mnd1, St6gal1, Lsr, Thy1, Ppp1r9a, Sh3glb1, Nenf, Rcan3,
Gpr83, Tspyl3, Chrna9, Fstl1, Asb13, Kctd12b, Armcx2, Map10, Ppp2r3c, Lurap1l, Wnt8a, Ogfrl1, Paox, F2rl1, Lpar4, BC028528, Sox11, Rcn3, Arhgef3, Aire, Tshz3, H2ax, Rhobtb3, Naprt, Emp3,
Gja1, Crxos, Timm21, Trim36, Ak4, Mta3, Rtl8a, Exoc3l, Itm2a, Dnmt3l, Pter, Plac9, Snx24, Rlim, Bcl10, Dapk1, Pycr2, Meis2, Ndn, Oat, H1f2, Nt5dc2, Tmem263, Dhrsx, Scn3a,
Ldha, Gng10, Dnmt3b, Samd9l, Ank, Anxa2, Lmo4, Tcea3, Gpx8, Robo4, Rassf3, Rnase4, Utf1, Pdk1, Khdrbs1, Ercc5, Ctsz, Saa3, Adam23, Hs2st1, Chd9, Nlrc4, Plin3, Cgnl1, Fam111a,
Ct55, Pomgnt2, Grsf1, Prcp, Cxcl12, Myo6, Ptp4a3, Sbk1, Sh3bgrl, 1110006E14RIK, Dipk2a, Hmgxb4, Col9a3, Selenoi, Cdr2, Zfp998, Prickle2, Folr1, Itpripl1, Eif2s3y, Ptgis, Echdc2, Kcnk6, Atxn1l, Ctps2,
Klf7, Pi4k2b, Setbp1

Down-regulated or lower (372):
Tcl1, Mme, Tfap2c, Snai3, Tspan14, N4bp2, Vwf, Rhox9, Bckdhb, Klhl15, Ly75, Bpifb5, Rnf208, S100a1, Rapgefl1, Il34, Pwwp4a, Csrnp1, Stard8, Auh, Tgfbi, Slc29a3, Gpx6, Coxfa4l3, Sfxn2,
Slco2b1, Klk1b26, Rec114, Elavl2, Serpinb6a, Gsc, Fez1, Sult6b1, Slc22a17, Tmem200b, Lama1, Gpt2, Defb42, Glrx, Renbp, Axin2, Slc25a33, D030056L22Rik, Jam2, Socs2, Peg3, Chac1, Card10, Ccnd3, Kit,
Fmr1nb, Zscan5b, Trim43a, Insl3, Dnaaf3, Hccs, Eeig1, Aqp3, Gsto1, Ctsb, Zmat5, Pdk4, Calb2, Slc6a8, Lgmn, Fcgrt, Slc1a1, Accsl, Spint5, Gbx2, Ppp1r13b, Ube3d, C2cd4a, Zdhhc8, Spmap1,
Klf5, Vat1, Fkbp6, Cenpm, Slc68a1, Atp1b1, Fastkd3, Aldh3a2, En2, Rapsn, Tgm1, Rhox6, Cd3g, Gpx4, Rhbdf1, Acsl6, Tuft1, Nppb, Liph, Khdc1c, Pmel, Whamm, Cpsf4l, Ly6g6e, Cd3d,
Neat1, Nherf2, Tomm40l, Tek, Aard, Arl11, Slc30a2, T, Prpsap1, Ttc7b, Rhox2e, Ush1c, Aldh2, Pdp2, 2210409E12Rik, Bglap3, Bahd1, Slc11a1, Trmt10c, Stat3, Tspan32, Rragb, Itpkc, Osm, Dnd1,
Sipa1l1, Pdxp, Cstb, Atp5mc2, Emp1, Obox6, Fgf17, Ubd, Adi1, Lgals1, Hmces, Slc4a8, Serping1, Tuba3a, Fxyd6, Ass1, Ddah2, Ube2o, Lpl, Agrp, Tfcp2l1, Magec2, Smad3, Ahnak, Gpat2,
Gpat3, Krt7, S100a13, Pgc, Klk1b4, Efs, Dmtn, Litaf, Ccl25, Tsks, Ak7, Hap1, Tob1, Jaml, Dppa3, Dclk3, Cfap144, Was, Capn1, Timm8a2, Ubap1l, Rmnd5b, Gse1, Erich5, Dazl,
Nkx6-2, Ca13, Spint1, Ifi35, Ppp1r1a, C2, Gfpt2, Rhox4d, Gstp2, Pigx, Tmem181a, Elobl, Fhl1, Chmp4c, Smtnl2, Fbxo6, Sun2, Zxda, Niban1, Adh1, Phf11d, Prkcz, Cox7a1, Notum, Kank1,
Tnni1, Dnajc5g, Taf15, Ifi27, Tff2, Psmb5, Nr2c2ap, Cltb, C130074G19Rik, Alox12, Pim3, Pcolce, Gclm, Llgl1, Fabp3, Pde1b, Ralbp1, Pcp4l1, Adss1, Ly6a, AI464131, Zeb1, Dmrtc1c1, Nlrp4c, Vegfa,
Slc12a8, Nupr1, Psat1, Usp26, Akap1, Calr4, Pisd-ps3, Susd2, Sptbn2, Arrb2, Tmem68, Klk1b27, Pdlim4, Hspb8, Rab11fip5, Erdr1x, Uap1l1, Aqp9, Get1, Slit2, Prxl2a, Nup210, Gpnmb, Aox3, Itpka,
BC052688, Smim14, Nedd4l, Wdr45, Vamp7, Aldoc, Fam117b, Khdc3, Fgfrl1, Ttc3, Ly6e, Tmprss5, S100a6, Fbxl12, Fetub, Adprh, Gm2a, Schip1, Wfdc2, Camta1, Bcam, Dclk2, Gcat, Cd3e, Trmt10a,
Gli2, Olig1, Prdm14, Igfbp5, Ca12, Dpysl2, Mthfd2, Adck5, Dusp1, Gldc, Htra1, Fbln1, Slc30a3, Mgrn1, Lipo1, Fam107b, Krt8, Serpina3m, Isoc2a, Nckap1l, Crtap, Xlr4a, Apom, Serpinb6c, Ctdsp2,
Smarcd3, Adam32, Bcl3, Chchd10, Mlxipl, Ier5l, Klk1b5, Krt17, Slc39a4, Cdhr1, Bace1, Mras, Krt42, Pla2g1b, Sp6, Ostf1, Tspo, Fblim1, Icam1, Gss, Csnk1e, Mapt, Syngr1, Bahcc1, Upp1,
Ppp1r14d, Hexa, Klk8, 2300002M23Rik, Pepf, Trib3, Cdkn2a, Rgcc, Abcb1b, Dbp, Sp5, Shfl, Sstr5, Trnp1, RAB1, Gid4, Pclaf, Id2, Ckmt1, Uqcc6, Tpd52l1, Gad1, Acss1, Cxadr, Reep1,
Pnpla2, Srarp, Serpinf1, Mbd2, Msc, Fnbp1l, Klk1, Frmd6, Snta1, Plcg2, Rhox5, Heph, Tex14, Mycl, Pdxk, Arl3, Smim8, Uchl1, Asb8, Arhgap44, Gpx2, Shmt1
